Increased/decreased resistance to virus in Calu-3, Virus: SARS-CoV-2 (isolate USA-WA1/2020) 0.02 MOI
Homo sapiens, BioGRID ORCS

A genome-wide CRISPR knockout screen was carried out in human Calu-3 cells exposed to the SARS-CoV-2 coronavirus to identify enriched proviral gene hits (positive scores) and depleted antiviral gene hits (negative scores). This screen identifies host factors important for the wild type SARS-CoV-2 coronavirus as well as the alpha and beta variants (VOCs).

Cells: Calu-3 (Lung Adenocarcinoma Cell Line)
Setup: Virus Exposure, 9 Days, Virus: SARS-CoV-2 (isolate USA-WA1/2020) 0.02 MOI
Phenotype: response to virus
Library: Brunello (human) (CRISPRn, knockout, Cas9)
Format: Pool, positive and negative selection
Genes scored: 19114
Analysis: MaGeCK
Hit criterion: Score.1 (Log2FC) > 0.0 AND Score.2 (FDR) < 0.45 OR Score.1 (Log2FC) < 0.0 AND Score.3 (FDR) < 0.075
Study: Israeli M (2022), PMID 35469023

Hits (26):
- ACE2 (angiotensin converting enzyme 2): Log2FC 1.53
- GATA6 (GATA binding protein 6): Log2FC 1.25
- IRF6 (interferon regulatory factor 6): Log2FC 1.08
- DUSP7 (dual specificity phosphatase 7): Log2FC 1.05
- EXTL2 (exostosin like glycosyltransferase 2): Log2FC 0.933
- ARIH2 (ariadne RBR E3 ubiquitin protein ligase 2): Log2FC 0.889
- RLN1 (relaxin 1): Log2FC 0.76
- PRR18 (proline rich 18): Log2FC 0.708
- CUL5 (cullin 5): Log2FC 0.706
- AP1G1 (adaptor related protein complex 1 subunit gamma 1): Log2FC 0.679
- EP300 (EP300 lysine acetyltransferase): Log2FC 0.647
- PRORY (PRORY Y-linked lncRNA): Log2FC 0.564
- CTDSPL2 (CTD small phosphatase like 2): Log2FC 0.553
- EFHB (EF-hand domain family member B): Log2FC 0.52
- GNG4 (G protein subunit gamma 4): Log2FC 0.518
- SLC35F4 (solute carrier family 35 member F4): Log2FC 0.476
- UBP1 (upstream binding protein 1): Log2FC 0.386
- XPO5 (exportin 5): Log2FC -2.49
- STX4 (syntaxin 4): Log2FC -2.5
- UQCRC1 (ubiquinol-cytochrome c reductase core protein 1): Log2FC -2.76
- MMP23B (matrix metallopeptidase 23B): Log2FC -2.99
- RER1 (retention in endoplasmic reticulum sorting receptor 1): Log2FC -3.18
- HUS1 (HUS1 checkpoint clamp component): Log2FC -3.6
- LARS2 (leucyl-tRNA synthetase 2, mitochondrial): Log2FC -3.9
- RPP21 (ribonuclease P subunit p21): Log2FC -4.08
- ELP5 (elongator acetyltransferase complex subunit 5): Log2FC -4.42
